Set: CPC015 MCF7 24H-sb 415286-10.0
Species: Homo sapiens
Database: Enrichr library LINCS L1000 Chem Pert
Set type: genes differentially expressed after treatment with a drug or compound
Resource: https://clue.io/

Up-regulated or higher (25):
AAK1 ABHD5 ADH5 AKR7A3 ALMS1 ATP6V0E2 B4GALT4 BTF3P11 CCL19 CCR3 CLDN18 CLDN7 CRTC3 CRY2 DNAH3 FMO2 FUBP1 FUT9 GNAI3 GPATCH8 GUF1 HDGFL3 MYO1F POP4 PRKAR1B

Down-regulated or lower (10):
COPS7B, TM4SF1, SYNRG, IGF2R, IL27RA, IGFALS, ATP6V0A1, IFNA14, COCH, YME1L1
